LJP009 HEPG2 24H-MLN-8054-3.33
Homo sapiens, Enrichr library LINCS L1000 Chem Pert

Set type: genes differentially expressed after treatment with a drug or compound
Resource: https://clue.io/

Up-regulated or higher (33):
- AMIGO2 (adhesion molecule with Ig like domain 2)
- SOX9 (SRY-box transcription factor 9)
- MAGEA6 (MAGE family member A6)
- PCP4 (Purkinje cell protein 4)
- FHL1 (four and a half LIM domains 1)
- G0S2 (G0/G1 switch 2)
- TRIM22 (tripartite motif containing 22)
- VGLL4 (vestigial like family member 4)
- KRT6B (keratin 6B)
- SERPINA3 (serpin family A member 3)
- ACBD3 (acyl-CoA binding domain containing 3)
- LGALS4 (galectin 4)
- ACTN1 (actinin alpha 1)
- IL1R2 (interleukin 1 receptor type 2)
- KRT14 (keratin 14)
- EIF1AY (eukaryotic translation initiation factor 1A Y-linked)
- GSN (gelsolin)
- CDKN1A (cyclin dependent kinase inhibitor 1A)
- TNFRSF21 (TNF receptor superfamily member 21)
- SCCPDH (saccharopine dehydrogenase (putative))
- H2AC6 (H2A clustered histone 6)
- GPX2 (glutathione peroxidase 2)
- ISG20 (interferon stimulated exonuclease gene 20)
- TM4SF1 (transmembrane 4 L six family member 1)
- MMP12 (matrix metallopeptidase 12)
- RFTN1 (raftlin, lipid raft linker 1)
- RGS4 (regulator of G protein signaling 4)
- PERP (p53 apoptosis effector related to PMP22)
- SESN1 (sestrin 1)
- SRGN (serglycin)
- FABP4 (fatty acid binding protein 4)
- RPS27L (ribosomal protein S27 like)
- DDX3Y (DEAD-box helicase 3 Y-linked)

Down-regulated or lower (23):
- LTBP1 (latent transforming growth factor beta binding protein 1)
- VCAN (versican)
- PTGER4 (prostaglandin E receptor 4)
- NUSAP1 (nucleolar and spindle associated protein 1)
- TNC (tenascin C)
- EIF3K (eukaryotic translation initiation factor 3 subunit K)
- ENO1 (enolase 1)
- NVL (nuclear VCP like)
- XIST (X inactive specific transcript)
- DST (dystonin)
- PAPSS2 (3'-phosphoadenosine 5'-phosphosulfate synthase 2)
- MFAP5 (microfibril associated protein 5)
- PRDX2 (peroxiredoxin 2)
- DEGS1 (delta 4-desaturase, sphingolipid 1)
- PMM2 (phosphomannomutase 2)
- LAMP1 (lysosome associated membrane protein 1)
- KRT19 (keratin 19)
- MAPKAPK3 (MAPK activated protein kinase 3)
- CD44 (CD44 molecule (IN blood group))
- DPT (dermatopontin)
- PLCE1 (phospholipase C epsilon 1)
- AKR1B10 (aldo-keto reductase family 1 member B10)
- CAST (calpastatin)
